Organism: Homo sapiens
Source: Enrichr library LINCS L1000 Chem Pert Consensus Sigs
Set type: genes differentially expressed after treatment with a drug or compound
Resource: https://maayanlab.cloud/sigcom-lincs/#/Download

Up-regulated or higher (248):
A2M, ACSL1, ADAMTS3, ADAMTSL3, ADCY1, ADGRE5, ADGRG2, ADGRL2, AHNAK2, AMIGO2, ANK2, APOD, ARHGEF7, ATP6V1D, ATXN7, AUH, AVL9, BST2, BTBD3, C2CD5, C3, C7, CA12, CADM1, CALML5,
CAPN6, CCDC86, CCL19, CCL21, CCND2, CD320, CD36, CDC25B, CDH6, CDS1, CELSR1, CENPU, CILP, CLIC5, CNIH4, COL15A1, COL16A1, COL4A1, COL9A3, CST1, CTSA, CTSV, CXCL13, CXCL14, CYP4B1,
CYTIP, CYTL1, DCLK1, DEGS1, DLD, DMD, DPP4, DTL, DTX4, DZIP1, ECPAS, EEF1D, EIF1AY, ELOVL4, ENPEP, ERBB3, ESF1, EXOC7, EXPH5, FADS2, FAM120A, FARP1, FASN, FASTKD3, FLRT3,
FMOD, FN1, FNBP1, GALNT11, GALNT2, GAS1, GGCT, GNAL, GNAS, GOLGA8H, GPR161, GREB1, GREM1, GSPT2, GTPBP8, HLA-DQB2, HMG20B, HMGCS1, HNRNPA1, HOXA5, HOXB2, HOXB6, HOXC10, HOXC6, IARS2,
IDH3B, IGF1, INAVA, INPP4B, INPP5A, IPO13, ITGB1BP1, ITIH5, ITM2A, KANK2, KCNN2, KDM5D, KIF14, KIF5B, KRT7, L1CAM, LAMA4, LAMB1, LAMP5, LEF1, LGALS3BP, LRIG1, LSM5, LY6E, MAF,
MAP4K3, MATN2, MCAM, MCM2, MCM7, MEIS1, MEOX1, MFSD12, MGLL, MGP, MOAP1, MPPED2, MPZL2, MRPS2, MTRR, MTUS1, MYH11, NAA15, NARS2, NEFH, NES, NETO2, NID1, NID2, NOAZFP,
NOP56, NR2F2, NR2F6, NUP85, NVL, OBSL1, OGN, OLFM1, OPN3, OXTR, P2RX5, PAEP, PBX3, PCLAF, PCNA, PDLIM3, PDZD2, PDZRN3, PEG3, PIEZO2, PIK3C2B, PKP2, PLA1A, PLAT, PLCB4,
PLCL1, PLN, PLXNA2, PNMA8A, PNN, PPP1R26, PPT2, PRAME, PRPF3, PRR15L, PTDSS1, PTGER2, PTGER3, PTN, QPRT, RAB40B, RASL12, RBM26, RBM6, REEP1, RET, RFTN1, RGS5, RPS4Y1, RRS1,
RUFY3, SCAF4, SCG5, SCGB1D2, SCGB2A1, SCGB2A2, SCNN1A, SEMA4D, SERPINF1, SFRP1, SLC24A3, SLC26A2, SLC30A1, SLC34A2, SMTN, SNAP25, SPARC, SPON1, SPRED2, SQLE, ST6GAL1, STAP1, STAR, TACC2, TAOK3,
TCF7L1, TFPI2, THAP11, THBS2, TIMM13, TIMM9, TMEM255A, TMPRSS3, TMT1A, TMX4, TNC, TPCN1, TRIM14, UCP2, USP6NL, USP7, VAMP1, VLDLR, WDR26, WT1, ZBED5, ZKSCAN7, ZNF12

Down-regulated or lower (246):
KCNJ2, RNF141, LCN2, ANXA3, FCGBP, PLA2G2A, SERPINB1, CHST15, F8, CXCL8, MPP1, TGFBR2, IFI30, BST1, TMEM47, AQP4, CYBA, OLFM4, HMGCL, PTTG1IP, VSIG4, NENF, GLUD1, CAPG, RSAD2,
HSP90AA1, PROM1, DDIT4, JUNB, MT1HL1, STC2, AK4, FCER1G, BPI, MAPK13, PFKL, TGIF1, DAZAP2, SAT1, TMEM14A, R3HDM4, GZMH, ATF3, MRPS16, HACD3, CD14, IFIT1, CD300A, MAP1LC3B, ZNF423,
FPR1, PLBD1, PLSCR1, SNX11, ELL2, ISG15, PI3, S100A8, MGST3, IL1RN, ACKR3, IFI6, CEBPG, CXCL5, ATP2B1, BIK, MEF2C, IFIT5, PTP4A1, PSAP, LMO4, PLAUR, PPP1R3C, GADD45B, FCN1,
TM4SF1, IFT20, CCN1, P4HA1, DEFA4, DEPP1, KLRB1, MDK, TFPI, CTSZ, MAL, TUBB2A, TSPO, KCNJ15, OAZ1, ADM, VCL, NT5E, CHI3L1, SLC25A14, TAL1, NINJ1, CNN3, SERF2, BMP2,
OAS2, S100A10, RNASE1, HSPB1, SCN3A, ID1, RHOB, PLPP3, CPA3, BIRC3, PTX3, CLCA1, CEACAM6, MNDA, PAMR1, MYO6, BAMBI, SPINT2, IFIT2, F2RL1, FGFR3, SPTBN1, SERPINI1, PHLDA1, GJA1,
ANXA2, GCA, VAMP5, VAMP8, PF4, MYL12B, STEAP1, KRT13, SCP2, LY6D, HMOX1, MGAM, GFAP, DDAH2, TNFAIP2, NDFIP1, ADIRF, POLR2I, CXCL2, ANXA11, GLUL, PFN2, FLI1, SUMO3, SPRR3,
SRGN, CLDN7, S100A12, DEFB1, MMD, AIF1, CYBB, CSRP2, BCL3, AREG, MARCKS, S100P, TUBB6, LAMP3, CAMP, SKAP2, UCHL1, CST3, NAMPT, COMMD3, DKK1, FUCA1, GSTZ1, QDPR, MT1E,
IFIT3, MICB, RCAN1, MAFF, PADI2, IL6ST, NCF2, KRT19, HEBP1, CIAO3, RAB13, PTGES, APOC2, ADAT1, CLCN3, GSTM3, IRF9, CXCL3, E2F2, CASP10, FEZ1, ADD3, MT1F, BASP1, GLUD2,
CLU, PENK, CAPNS1, EMP1, SELE, RELB, RAP1B, GABARAPL2, CLIC1, ECM1, BAG3, SORD, ALCAM, MAPKAPK5, MMP12, FCGRT, EZR, ABCC5, RRAS, CDKN1A, KRT5, MYB, MLF1, GALC, GPRC5A,
CLC, DMBT1, S100A9, CD52, BLVRB, UGCG, EIF5A, TKTL1, AKR1C3, MT1G, RHOC, CETN2, FCGR3B, HBB, F13A1, KLF2, SLC7A11, AKR7A2, GPX2, ASNS, HEBP2

Gene list: Cabergoline
